Organism: Homo sapiens
Source: Enrichr library LINCS L1000 Chem Pert
Set type: genes differentially expressed after treatment with a drug or compound
Resource: https://clue.io/

Up-regulated or higher (21):
AMDHD2, DHRS12, GNAI3, KEAP1, XPNPEP1, ALPG, ART3, ELAC2, DDB1, CRB1, GREM2, KCNJ12, PCMT1, MYO10, EPHB2, GABRP, ZNF10, ANGPTL2, H2BC4, BTBD7, PSMA7

Down-regulated or lower (66):
NFATC4, TADA3, LEPR, NALF2, UBE3C, BACE2, EYA2, IL22RA1, DR1, NR4A2, ZNF821, BNIP3, PPIA, ABCC6, ATP2B1, NPEPL1, RADX, CHEK1, COPS7B, PXMP2, XK, DRD1, PSMD10, JUN, ATP5MJ,
WNT7A, LHX1, P2RY2, RBCK1, FDFT1, NPAS2, KLHL20, NSUN6, RREB1, DPT, BBIP1, KCNK5, AVEN, COLGALT2, PPFIBP2, HDC, P2RY14, IL16, RAI14, DBP, XPNPEP2, REEP4, HMGCR, IL17RC, NR4A3,
ZNF83, MTCL1, EDA2R, AHCYL2, ALOX5AP, ANK1, ARFIP1, KDM4B, CAPN10, RPA1, ATP6V0E1, HNRNPA3, AGK, PPP1R14B, BTD, WSB2

Set: CPC015 A549 24H-necrostatin-1-10.0
